# LJP006 SKBR3 3H-A443654-1.11

Organism: Homo sapiens
Source: Enrichr library LINCS L1000 Chem Pert
Set type: genes differentially expressed after treatment with a drug or compound
Resource: https://clue.io/

Up-regulated or higher (47):
PCOLCE2, HERC6, STXBP2, MGLL, PPIB, CCL20, IFI44L, COL4A5, IFITM1, BPIFA1, FOLR1, NQO1, RRP12, GALNT14, PTPRC, ATRX, REG1A, SERPINE2, PIK3R1, CES1, TLCD3A, MSLN, COL9A3, ANKRD10, BCHE,
LDHB, ZNF91, OAT, SNHG14, GOLM1, COL11A1, MN1, PRKACB, INPP4B, IL17RB, F3, GDPD5, SFRP1, PRDX2, IFIT1, EIF2S3, IFI6, SEL1L3, GSTP1, PRAME, ANKRD36B, ANK3

Down-regulated or lower (56):
AURKA CALML5 CAST CCNF CD24 CEMIP COG2 CX3CR1 CXCL12 DNAJB1 DUSP14 GADD45A HES1 HMGCS1 ID1 IER5 IGFBP4 IGHM IGKV1-5 IGKV4-1 INHBB JADE2 KRT14 KRT23 MAP7
MARCKS MAT2A MRPS30 MYC NEDD9 NET1 NUP62 OPN3 PAIP1 PERP RAE1 S100A7 S100A8 S100A9 SCEL SCGB2A2 SLC38A2 SLC7A5 SPTBN1 TACSTD2 TBP TBPL1 TFAP2C TLE1 TM4SF1
TRIM29 TUBA4A TUFT1 VSNL1 XBP1 ZFP36L2
